Gene set: BRD-K14109347_LY2603618_HEPG2_24_h_3.33_um
Species: Homo sapiens
Database: Harmonizome dataset LINCS L1000 CMAP Signatures of Differentially Expressed Genes for Small Molecules
Set type: small molecule perturbation
Association: gene-small molecule associations by differential expression of gene following small molecule perturbation
Measurement: gene expression by L1000 assay

Increased expression (91):
ITPR1, FDXR, PROCR, DDB2, PEG3, PRNP, ARG2, PCSK1N, FHL2, AKAP8L, SRPX2, CADM1, CXCL13, JUNB, TWF2, DKK3, SFXN3, AREG, EGR1, SQSTM1, ITM2A, LGALS1, TRIM22, RGS16, SOX4,
PDLIM4, DUSP1, HERPUD1, CCN1, RALB, IL6ST, GDF15, HLA-DQA1, IER3, IGFBP3, CFLAR, S100A6, INPP1, LRP10, LAMC2, RPS27L, SPOCK1, HES1, AMIGO2, BTG2, ETS2, IER5, LIMA1, ALDOC, SHC1,
GADD45A, HSPB8, TM4SF1, RB1CC1, DNAJC12, OSMR, BAG3, FOSL1, SLC67A1, CEACAM1, SERPINE1, COPS7A, GRB10, SRPX, NR4A3, CDKN1A, SERPINB5, MVP, ZMAT3, CCND2, ENC1, PTGS1, SCPEP1, ICAM1, PMEPA1,
PGF, STOM, SERPINA3, 1060P11.3, AHCYL1, PHLDA2, MXRA7, TGM2, CLEC2B, LAMB3, BHLHE41, SOX9, MAFF, APOD, SFN, MAF

Decreased expression (76):
- ARHGEF10 (Rho guanine nucleotide exchange factor 10)
- ARPP19 (cAMP regulated phosphoprotein 19)
- ASPM (assembly factor for spindle microtubules)
- AUTS2 (activator of transcription and developmental regulator AUTS2)
- BAD (BCL2 associated agonist of cell death)
- BIRC5 (baculoviral IAP repeat containing 5)
- CA2 (carbonic anhydrase 2)
- CCNA2 (cyclin A2)
- CD36 (CD36 molecule (CD36 blood group))
- CDC25A (cell division cycle 25A)
- CDC25B (cell division cycle 25B)
- CDC6 (cell division cycle 6)
- CDK1 (cyclin dependent kinase 1)
- CDKN3 (cyclin dependent kinase inhibitor 3)
- CENPF (centromere protein F)
- CEP55 (centrosomal protein 55)
- CHEK2 (checkpoint kinase 2)
- DBF4 (DBF4-CDC7 kinase regulatory subunit)
- DLGAP5 (DLG associated protein 5)
- ENPP2 (ectonucleotide pyrophosphatase/phosphodiesterase 2)
- F12 (coagulation factor XII)
- FEN1 (flap structure-specific endonuclease 1)
- FOXM1 (forkhead box M1)
- GALNT3 (polypeptide N-acetylgalactosaminyltransferase 3)
- GINS2 (GINS complex subunit 2)
- GPC3 (glypican 3)
- GPR88 (G protein-coupled receptor 88)
- GRB14 (growth factor receptor bound protein 14)
- HBB (hemoglobin subunit beta)
- HMGB2 (high mobility group box 2)
- HMGB3 (high mobility group box 3)
- IFI6 (interferon alpha inducible protein 6)
- IMPA2 (inositol monophosphatase 2)
- KIF18B (kinesin family member 18B)
- KIF20A (kinesin family member 20A)
- KIF23 (kinesin family member 23)
- KIFC1 (kinesin family member C1)
- LBR (lamin B receptor)
- LGR5 (leucine rich repeat containing G protein-coupled receptor 5)
- LMNB1 (lamin B1)
- MAD2L1 (mitotic arrest deficient 2 like 1)
- MATN2 (matrilin 2)
- MCAM (melanoma cell adhesion molecule)
- MCM10 (minichromosome maintenance 10 replication initiation factor)
- MCM3 (minichromosome maintenance complex component 3)
- MKI67 (marker of proliferation Ki-67)
- NETO2 (neuropilin and tolloid like 2)
- NR1H2 (nuclear receptor subfamily 1 group H member 2)
- NSD2 (nuclear receptor binding SET domain protein 2)
- NUTF2 (nuclear transport factor 2)
- PBK (PDZ binding kinase)
- PDZK1 (PDZ domain containing 1)
- PHGDH (phosphoglycerate dehydrogenase)
- PLK1 (polo like kinase 1)
- POLE2 (DNA polymerase epsilon 2, accessory subunit)
- PPIC (peptidylprolyl isomerase C)
- PRC1 (protein regulator of cytokinesis 1)
- PXMP2 (peroxisomal membrane protein 2)
- RFC3 (replication factor C subunit 3)
- RFC5 (replication factor C subunit 5)
- RPA1 (replication protein A1)
- SKP2 (S-phase kinase associated protein 2)
- SLC27A2 (solute carrier family 27 member 2)
- SORBS3 (sorbin and SH3 domain containing 3)
- SPEN (spen family transcriptional repressor)
- STMN1 (stathmin 1)
- TACC3 (transforming acidic coiled-coil containing protein 3)
- TFF3 (trefoil factor 3)
- THAP12 (THAP domain containing 12)
- TKT (transketolase)
- TLE1 (TLE family member 1, transcriptional corepressor)
- TMSB15A (thymosin beta 15A)
- TOP2A (DNA topoisomerase II alpha)
- TUBB2A (tubulin beta 2A class IIa)
- UBE2C (ubiquitin conjugating enzyme E2 C)
- VCAN (versican)
